# Stub1 KO mouse GSE59672 sample 2581

Organism: Mus musculus
Source: Enrichr library Gene Perturbations from GEO
Set type: genes differentially expressed after knockdown, knockout, mutation or overexpression of the named gene
Resource: http://www.ncbi.nlm.nih.gov/geo/

Up-regulated or higher (328):
Cox6c, Myl9, Rps29, Col3a1, Rpl14, Rpl14-ps1, Smpd1, Rps21, Col15a1, Rps18-ps6, Ndufb5, Ccng1, Uqcr11, Tomm5, Cycs, Cav3, Gpx1, Postn, Htra1, Pdhx, Ctsl, Gm3150, Ctnna1, Rpl37a, Cox6b1,
Eef1a1, Sspn, Calm2, Ghitm, Hsp90aa1, Ptgds, Abhd4, Abcc9, Eef1b2, Actb, GM3601, Cnih1, Rps8, Mdh1, Gm12191, Cox7a2l, Got1, Ucp2, Ndufa9, Rpl26, Col6a1, Capns1, Snrpe, Ndufc1, Mrpl4,
Rpl39, Rpl27, Cd81, Clu, Map1lc3b, Stub1, Alas1, Nme2, Cd59a, Rplp0, Cd34, Atp1a1, Psmb7, Cox4i1, Slc25a5, Fth1, Rps27l, Cst3, Hspb1, Psmd14, Prdx2, Ndufb11, Rpl38, Ptma, Polr2l,
Gm3916, Mrpl42, Sparcl1, Gpx8, Srl, Rpl6, Rps25, Rps27a, Ccdc80, Gpi1, Lyz2, Mt1, Mrpl12, Plpp3, Pgk1, Entpd4, Rab5if, Cdkn1a, Msrb1, Mrpl18, Lgals1, Sh3bgr, Popdc2, Selenop, Bcap31,
Gm10221, Kxd1, Tomm22, Cox5b, Lamp1, Rnf7, Ndufs8, Anxa5, Gm10709, Ndufs1, Tomm7, Rpl11, Rasl11b, Rps7, Iscu, Sparc, LOC100503055, Tmem147, BC094435, Nppb, Mlf1, Ankrd1, Ehbp1, Rplp1, Rpl37rt,
Eef1g, Asb11, Laptm4a, Mt2, Degs1, Eno1b, Oxct1, Gm6788, Ndufb6, Gstm2, Uqcrb, Nptn, Rpl19, Ier3, Gja1, Ccnd2, Mff, Rpl31-ps12, Sar1b, Emg1, Tspan3, Gm5526, Dad1, Ryr2, Mrps23,
Malat1, Ndufc2, Rps3a1, Ndufa3, Pmpcb, Dstn, Hint1, Chpt1, Lum, Snrnp27, Col6a2, Gsto1, Gpx4, Cd151, Rps17, Lyz1, Gsn, Rps11, Rpl34, Ctsd, Ciao2a, Rpl23a, Rpl41, Rpl18a, Mrpl16,
Gpx3, Smpx, Fhl2, Trp53inp2, Cops9, Cox19, Rpl31-ps17, Apobec2, Coxfa4, Rps26, Sem1, Cnn2, Clic4, Gm4076, Rpl15, Ndufa1, Mgst1, Mrpl13, Lynx1, Slc16a1, Ppia, Coq2, Ndufaf1, Ces1d, Gm12508,
Atp5mf, Gm10269, Amd1, Rpl3, Uqcr10, Bgn, Acta2, Dazap2, Mgp, Rps10, Idh3g, Atp5mc1, Col1a2, Tnfrsf12a, Dnaja4, Josd2, Myl1, Fxyd1, Rpl17-ps9, Atf5, H2bc13, Col4a1, Ndufb3, Fig4, Rps28,
Casq2, Slc25a3, Mrps21, Pla2g5, Ckmt2, Atp5f1e, Skp1, Cox7a1, Ncbp2as2, Pcbp1, Ckb, Ctsb, Prdx1, Rps5, Vim, Tmco1, Tfrc, Myadm, Arln, Nedd8, Vcp, Antxr2, Atp1b3, Myl6, Emc10,
Col6a3, Tuba1a, Akr1a1, Mrpl22, Naa20, Fstl1, Psmd6, Tpm4, Phlda3, Pcp4l1, Nppa, Dynlt1a, Sdhd, Cox6a1, Rpl35a, Tma7, Atp5pb, Timm10, Psma4, Sdhb, Rexo2, Rpl32, Rps20, Rpl28, Actg1,
Gm6402, Kcnip2, Bsg, Tmx2, Atp5me, Golga7, H2bc4, Igfbp7, Actc1, Dbp, Atp6v1f, Tmem14c, LOC100044627, Gm10268, Bola3, Rpl22, Gm12481, Mtx2, Pyurf, Timm8b, Lrrc3b, Psmb3, Hacd1, Ppa1, Cmss1,
Gm9790, Tmem70, Rpl23, Cox8b, Uqcrfs1, Rps23, Tmem256, Cox7c, Serpinh1, Rps16-ps2, Hspa8, Atp2a2, Rps24, Romo1, Rpl13, Rps2, Pabpc4, Ndufv2, Rack1, Tmod1, Psma2, Col4a2, Uqcrc2, Rps18, Psmb5,
Rpl7, Mien1, Ccdc142

Down-regulated or lower (272):
Ntn1, Pygb, Chchd2, Tmx1, Hadhb, Rpl10a, Irgm2, S100a9, Nudt8, Adgrf5, Mylip, Pcbp2, Map4, Acadl, Eef1a2, Gm7334, Myom1, Dsp, Glul, Rpl3l, Mb, Acss1, Ndrg2, Serpinb6b, Eef2,
Morf4l1-ps1, Acat1, Hint2, Prxl2b, Klf2, Sumo2, Ly6c1, Rab9, Asb5, Ppp1r14c, LOC100505088, Pnp, Aco2, 3930401B19Rik, Acox1, Txlnb, Corin, Hspb8, Timp4, Idh2, Gabarap, Slc25a34, Rpl36, Tom1, Acadm,
Hspb7, Myzap, Ifngr2, Rhoa, Inmt, Saraf, Atp5pf, Tmod4, Gatd3a, Tacc2, Gbp10, Tuba1b, Ldb3, Gdi2, Ndufa6, Me3, Fbxo32, Rilp, Ndufb10, Ivd, Pkp4, Cfl2, Hbb-b1, Gm13430, Vldlr,
Tpi1, Pptc7, Rps27rt, Etfb, Hmgn2-ps1, Bri3, Dgat2, Csrp3, Plin3, Pink1, Mapkapk2, Psap, Ogdh, Ift81, Ndufs7, Ech1, Cox7a2, Ubc, E430024C06RIK, Decr1, Abracl, Rpl22l1, Limch1, Ndufa5, Lrrc2,
Tns1, Lpl, Bag3, Myh6, Aldoa, Rgcc, Chchd10, Klf9, Ywhae, Grb14, Nfkbia, Myl3, Ndufb9, Prpf19, Srp68, Aqp1, Myh7, Rhob, Yipf7, 6720475J19Rik, B2m, Bckdha, LOC630855, Lmod2, Efnb3,
Atp5f1a, Hadha, Il10rb, Pim3, S100a1, Klhdc1, Fsd2, Pfkm, Xdh, Eci1, Pkia, Uqcrc1, Tmsb4x, Ca14, Erdr1x, Slc25a20, Mybpc3, Lmo7, Cct7, Il15, Des, Hsd17b10, Ndufa8, Iigp1, Depp1,
Mrpl23, Tesc, Cmya5, Igtp, Ppm1b, Agtr1a, Gm5805, Epas1, Pxmp2, Mgst3, Qdpr, Eif1, Hk2, Hadh, Hba-a2, Nipsnap2, Atp1a2, Hrc, Mylk3, Neat1, Map1lc3a, Fgf13, Pkp2, Myom2, Tuba8,
Cidea, Rab11fip5, Prkaca, Trim54, Ablim1, Herpud1, Ddit4, Sqstm1, Mknk2, Arl3, Emc2, Ap4s1, Ckm, Adh1, Kiz, Retreg1, Txnip, Ybx3, Itgb1bp2, Rabac1, Mpv17, Neurl2, Sult1a1, Tcea3, Etfa,
Crip2, Smyd2, Gm13363, Lclat1, Cpeb3, Obscn, Snrk, Tuba4a, Ndufv1, Morf4l1, Hspb6, Sgca, Tsc22d1, Hdlbp, Acadvl, Shld1, Pdcd5, Nrap, Snx17, Alas2, Rps6-ps4, BC023105, Actr3b, Pdk2, Myl2,
Gm16374, Tcap, Nnt, Dnajc15, Sesn1, Osbp, Ephx2, Adprhl1, Fabp3, Eif4a2, Myoz2, Asb2, Nampt, Myot, Cryab, Fhod3, Scn4b, Cpt1b, Rcan2, Sh3glb1, S100a8, Mcrip2, Etfdh, Irx3, Doc2g,
Ndufa13, Mapkapk5, Rab10, Mpc1, Pgam2, Eno3, Bckdhb, Tnni3, Tecr, Mylk4, Fyco1, Eif4ebp1, Oaz1, Hopx, Dynll2, Csde1, Macrod1, Actn2, Cnbp, Tnnc1, Ivns1abp, Ccl8

Study: GSE59672
